Gene set: LJP006 MCF10A 3H-mitoxantrone-0.37
Species: Homo sapiens
Database: Enrichr library LINCS L1000 Chem Pert
Set type: genes differentially expressed after treatment with a drug or compound
Resource: https://clue.io/

Up-regulated or higher (42):
- WSB2 (WD repeat and SOCS box containing 2)
- GLUL (glutamate-ammonia ligase)
- NEFM (neurofilament medium chain)
- CLGN (calmegin)
- SNAP25 (synaptosome associated protein 25)
- POU4F1 (POU class 4 homeobox 1)
- TFAP2B (transcription factor AP-2 beta)
- NEFL (neurofilament light chain)
- STC1 (stanniocalcin 1)
- TRIAP1 (TP53 regulated inhibitor of apoptosis 1)
- SYT1 (synaptotagmin 1)
- NEFH (neurofilament heavy chain)
- BASP1 (brain abundant membrane attached signal protein 1)
- IER3 (immediate early response 3)
- NFKBIA (NFKB inhibitor alpha)
- PI3 (peptidase inhibitor 3)
- EGR1 (early growth response 1)
- IL1B (interleukin 1 beta)
- CXCL3 (C-X-C motif chemokine ligand 3)
- STMN2 (stathmin 2)
- LTF (lactotransferrin)
- IL6 (interleukin 6)
- YWHAE (tyrosine 3-monooxygenase/tryptophan 5-monooxygenase activation protein epsilon)
- FYN (FYN proto-oncogene, Src family tyrosine kinase)
- FAS (Fas cell surface death receptor)
- NRN1 (neuritin 1)
- BCAT1 (branched chain amino acid transaminase 1)
- E2F2 (E2F transcription factor 2)
- SESN1 (sestrin 1)
- ICAM1 (intercellular adhesion molecule 1)
- ATP1B1 (ATPase Na+/K+ transporting subunit beta 1)
- CDKN1A (cyclin dependent kinase inhibitor 1A)
- SFN (stratifin)
- CXCL2 (C-X-C motif chemokine ligand 2)
- NOTCH1 (notch receptor 1)
- IL13RA2 (interleukin 13 receptor subunit alpha 2)
- TNFAIP3 (TNF alpha induced protein 3)
- JUNB (JunB proto-oncogene, AP-1 transcription factor subunit)
- MREG (melanoregulin)
- ACTA2 (actin alpha 2, smooth muscle)
- TRIM22 (tripartite motif containing 22)
- LGR5 (leucine rich repeat containing G protein-coupled receptor 5)

Down-regulated or lower (61):
- VNN1 (vanin 1)
- GOLGA8H (golgin A8 family member H)
- CAPG (capping actin protein, gelsolin like)
- ALDH7A1 (aldehyde dehydrogenase 7 family member A1)
- ASPM (assembly factor for spindle microtubules)
- HMG20B (high mobility group 20B)
- TFAP2C (transcription factor AP-2 gamma)
- DDIT4 (DNA damage inducible transcript 4)
- NES (nestin)
- CENPF (centromere protein F)
- ADRB2 (adrenoceptor beta 2)
- CFI (complement factor I)
- JADE2 (jade family PHD finger 2)
- PTPN12 (protein tyrosine phosphatase non-receptor type 12)
- ADGRG6 (adhesion G protein-coupled receptor G6)
- SFRP1 (secreted frizzled related protein 1)
- RAB38 (RAB38, member RAS oncogene family)
- PLK1 (polo like kinase 1)
- MT1X (metallothionein 1X)
- IGF2BP3 (insulin like growth factor 2 mRNA binding protein 3)
- GSTT1 (glutathione S-transferase theta 1)
- CCNG2 (cyclin G2)
- IGFBP2 (insulin like growth factor binding protein 2)
- CENPA (centromere protein A)
- NFIL3 (nuclear factor, interleukin 3 regulated)
- CXCL14 (C-X-C motif chemokine ligand 14)
- IMPA2 (inositol monophosphatase 2)
- SMAD3 (SMAD family member 3)
- PEG10 (paternally expressed 10)
- ITGA6 (integrin subunit alpha 6)
- FN1 (fibronectin 1)
- TNC (tenascin C)
- AURKA (aurora kinase A)
- LPAR1 (lysophosphatidic acid receptor 1)
- PSRC1 (proline and serine rich coiled-coil 1)
- NID1 (nidogen 1)
- CCNF (cyclin F)
- MYC (MYC proto-oncogene, bHLH transcription factor)
- STX1A (syntaxin 1A)
- INAVA (innate immunity activator)
- MT1HL1 (metallothionein 1H like 1)
- MT1H (metallothionein 1H)
- ACP3 (acid phosphatase 3)
- SHTN1 (shootin 1)
- IGFBP7 (insulin like growth factor binding protein 7)
- DKK1 (dickkopf Wnt signaling pathway inhibitor 1)
- CYP4B1 (cytochrome P450 family 4 subfamily B member 1)
- GABRP (gamma-aminobutyric acid type A receptor subunit pi)
- COTL1 (coactosin like F-actin binding protein 1)
- XIST (X inactive specific transcript)
- AZGP1 (alpha-2-glycoprotein 1, zinc-binding)
- ALDH1A3 (aldehyde dehydrogenase 1 family member A3)
- VCAN (versican)
- HMGA2 (high mobility group AT-hook 2)
- MT1F (metallothionein 1F)
- CD24 (CD24 molecule)
- MT1E (metallothionein 1E)
- HYAL1 (hyaluronidase 1)
- KIF14 (kinesin family member 14)
- CHD9 (chromodomain helicase DNA binding protein 9)
- AAK1 (AP2 associated kinase 1)
